Organism: Homo sapiens
Source: Enrichr library LINCS L1000 Chem Pert
Set type: genes differentially expressed after treatment with a drug or compound
Resource: https://clue.io/

Up-regulated or higher (42):
ABCA8, APOD, BHLHE41, CD36, CDH11, CLDN8, CLEC2B, COBLL1, CRYAB, CSNK2A2, DCN, DNAJC12, GPER1, GULP1, HBB, HMOX1, HOPX, HSD17B11, IRS1, ITM2A, KDM3A, KLHL21, KYNU, LXN, MAP7,
NAV2, NOTCH2NLA, NOVA1, NTRK2, PCSK1, PEG10, PEG3, RGS2, SEMA3C, SFRP1, SLC1A1, SOX4, STX1A, TFAP2B, TM4SF1, TXNIP, USP6NL

Down-regulated or lower (19):
MYBL1 LAPTM4B RRS1 CD81 CCND1 INSIG1 ATP2A2 CXCL10 MAPKAPK5 CHN1 H2AZ2 HSPA1A MAT2A KRT8 IL7R CDC25A PHLDA1 DDIT4 PLK2

Set: LJP006 HS578T 3H-GSK-2126458-0.37
